Organism: Homo sapiens
Source: Harmonizome dataset CMAP Signatures of Differentially Expressed Genes for Small Molecules
Set type: small molecule perturbation
Association: gene-small molecule associations by differential expression of gene following small molecule perturbation
Measurement: gene expression by microarray

Increased expression (98):
- ABCG4 (ATP binding cassette subfamily G member 4)
- ADAM8 (ADAM metallopeptidase domain 8)
- ALDH7A1 (aldehyde dehydrogenase 7 family member A1)
- ANGPTL2 (angiopoietin like 2)
- ANKRD55 (ankyrin repeat domain 55)
- ARID5A (AT-rich interaction domain 5A)
- BCL2L10 (BCL2 like 10)
- BMP8B (bone morphogenetic protein 8b)
- BTF3P11 (basic transcription factor 3 pseudogene 11)
- BTN2A3P (butyrophilin subfamily 2 member A3, pseudogene)
- C3AR1 (complement C3a receptor 1)
- CACNB1 (calcium voltage-gated channel auxiliary subunit beta 1)
- CALML3 (calmodulin like 3)
- CAMKK2 (calcium/calmodulin dependent protein kinase kinase 2)
- CASP2 (caspase 2)
- CAV3 (caveolin 3)
- CCDC71 (coiled-coil domain containing 71)
- CD22 (CD22 molecule)
- CD47 (CD47 molecule)
- CEP295 (centrosomal protein 295)
- CEP41 (centrosomal protein 41)
- CERS4 (ceramide synthase 4)
- COMMD4 (COMM domain containing 4)
- CPLANE2 (ciliogenesis and planar polarity effector complex subunit 2)
- CREBZF (CREB/ATF bZIP transcription factor)
- CXXC4 (CXXC finger protein 4)
- DYRK1A (dual specificity tyrosine phosphorylation regulated kinase 1A)
- EGF (epidermal growth factor)
- EPS8L3 (EPS8 signaling adaptor L3)
- EXOSC1 (exosome component 1)
- FCN1 (ficolin 1)
- GAP43 (growth associated protein 43)
- GPER1 (G protein-coupled estrogen receptor 1)
- GSTP1 (glutathione S-transferase pi 1)
- HEMK1 (HemK methyltransferase 1, mitochondrial release factors N(5)-glutamine)
- HIPK2 (homeodomain interacting protein kinase 2)
- HSF1 (heat shock transcription factor 1)
- INPP5B (inositol polyphosphate-5-phosphatase B)
- ITGB1 (integrin subunit beta 1)
- ITIH5 (inter-alpha-trypsin inhibitor heavy chain 5)
- KCNV2 (potassium voltage-gated channel modifier subfamily V member 2)
- KIF1C (kinesin family member 1C)
- KLHL25 (kelch like family member 25)
- KMO (kynurenine 3-monooxygenase)
- LCOR (ligand dependent nuclear receptor corepressor)
- LLGL1 (LLGL scribble cell polarity complex component 1)
- LOXL2 (lysyl oxidase like 2)
- LRP4 (LDL receptor related protein 4)
- LY6G6C (lymphocyte antigen 6 family member G6C)
- MADCAM1 (mucosal vascular addressin cell adhesion molecule 1)
- MECOM (MDS1 and EVI1 complex locus)
- MR1 (major histocompatibility complex, class I-related)
- MYCNOS (MYCN opposite strand)
- MYOF (myoferlin)
- NDUFB7 (NADH:ubiquinone oxidoreductase subunit B7)
- NIPSNAP3B (nipsnap homolog 3B)
- NPR2 (natriuretic peptide receptor 2)
- NXF2 (nuclear RNA export factor 2)
- P3H1 (prolyl 3-hydroxylase 1)
- PAX8 (paired box 8)
- PHC3 (polyhomeotic homolog 3)
- PHF8 (PHD finger protein 8)
- PHTF2 (putative homeodomain transcription factor 2)
- PLSCR3 (phospholipid scramblase 3)
- PRKD3 (protein kinase D3)
- PRTN3 (proteinase 3)
- PSG6 (pregnancy specific beta-1-glycoprotein 6)
- PTAFR (platelet activating factor receptor)
- RAB40C (RAB40C, member RAS oncogene family)
- RAP1GAP (RAP1 GTPase activating protein)
- RAPGEF5 (Rap guanine nucleotide exchange factor 5)
- RASSF2 (Ras association domain family member 2)
- RBFOX1 (RNA binding fox-1 homolog 1)
- RNF122 (ring finger protein 122)
- RPL35A (ribosomal protein L35a)
- RUNX1 (RUNX family transcription factor 1)
- RYR1 (ryanodine receptor 1)
- SH3GL3 (SH3 domain containing GRB2 like 3, endophilin A3)
- SIPA1 (signal-induced proliferation-associated 1)
- SLC45A2 (solute carrier family 45 member 2)
- SLCO2B1 (solute carrier organic anion transporter family member 2B1)
- SP1 (Sp1 transcription factor)
- SPON1 (spondin 1)
- SPX (spexin hormone)
- STAT4 (signal transducer and activator of transcription 4)
- TBX5 (T-box transcription factor 5)
- TCF7L1 (transcription factor 7 like 1)
- TECPR2 (tectonin beta-propeller repeat containing 2)
- TRBC1 (T cell receptor beta constant 1)
- TRPM2 (transient receptor potential cation channel subfamily M member 2)
- TSNAXIP1 (translin associated factor X interacting protein 1)
- UGT8 (UDP glycosyltransferase 8)
- VPS37A (VPS37A subunit of ESCRT-I)
- WLS (Wnt ligand secretion mediator)
- ZMYND8 (zinc finger MYND-type containing 8)
- ZNF224 (zinc finger protein 224)
- ZNF609 (zinc finger protein 609)
- ZNF76 (zinc finger protein 76)

Decreased expression (97):
- NALF1 (NALCN channel auxiliary factor 1)
- CALML5 (calmodulin like 5)
- CTNNBIP1 (catenin beta interacting protein 1)
- FAN1 (FANCD2 and FANCI associated nuclease 1)
- KRT83 (keratin 83)
- TRAIP (TRAF interacting protein)
- NXPE3 (neurexophilin and PC-esterase domain family member 3)
- SLC5A5 (solute carrier family 5 member 5)
- TMEM158 (transmembrane protein 158)
- TDRD12 (tudor domain containing 12)
- NPFFR1 (neuropeptide FF receptor 1)
- FADS2 (fatty acid desaturase 2)
- PEX26 (peroxisomal biogenesis factor 26)
- IL12RB1 (interleukin 12 receptor subunit beta 1)
- FSCN3 (fascin actin-bundling protein 3)
- DGKE (diacylglycerol kinase epsilon)
- RFPL1S (RFPL1 antisense RNA 1)
- PRSS16 (serine protease 16)
- GPR27 (G protein-coupled receptor 27)
- PRKCE (protein kinase C epsilon)
- PIGN (phosphatidylinositol glycan anchor biosynthesis class N)
- SIGLEC15 (sialic acid binding Ig like lectin 15)
- TMEM177 (transmembrane protein 177)
- FGD1 (FYVE, RhoGEF and PH domain containing 1)
- DNALI1 (dynein axonemal light intermediate chain 1)
- CORO7 (coronin 7)
- TNKS2 (tankyrase 2)
- ALOX15 (arachidonate 15-lipoxygenase)
- ZNF197 (zinc finger protein 197)
- PADI1 (peptidyl arginine deiminase 1)
- ADM (adrenomedullin)
- ARHGEF28 (Rho guanine nucleotide exchange factor 28)
- PGBD5 (piggyBac transposable element derived 5)
- CLGN (calmegin)
- NPM3 (nucleophosmin/nucleoplasmin 3)
- BET1L (Bet1 golgi vesicular membrane trafficking protein like)
- ZNF862 (zinc finger protein 862)
- HLA-DMB (major histocompatibility complex, class II, DM beta)
- ELOA2 (elongin A2)
- BHLHE41 (basic helix-loop-helix family member e41)
- SDS (serine dehydratase)
- GPR143 (G protein-coupled receptor 143)
- KIAA0319L (KIAA0319 like)
- DYM (dymeclin)
- MAPK8IP1 (mitogen-activated protein kinase 8 interacting protein 1)
- RELB (RELB proto-oncogene, NF-kB subunit)
- APLP1 (amyloid beta precursor like protein 1)
- KCTD7 (potassium channel tetramerization domain containing 7)
- C6orf47 (chromosome 6 open reading frame 47)
- GJA9 (gap junction protein alpha 9)
- PCDHB13 (protocadherin beta 13)
- PLD3 (phospholipase D family member 3)
- ZFHX4 (zinc finger homeobox 4)
- TNFSF18 (TNF superfamily member 18)
- RNF126P1 (ring finger protein 126 pseudogene 1)
- TMEM254 (transmembrane protein 254)
- INKA2 (inka box actin regulator 2)
- RAC3 (Rac family small GTPase 3)
- GRTP1 (growth hormone regulated TBC protein 1)
- DAGLA (diacylglycerol lipase alpha)
- HDAC7 (histone deacetylase 7)
- BCORL1 (BCL6 corepressor like 1)
- ATP6V1B1 (ATPase H+ transporting V1 subunit B1)
- BATF (basic leucine zipper ATF-like transcription factor)
- SLC9A5 (solute carrier family 9 member A5)
- SPRR2B (small proline rich protein 2B)
- NME5 (NME/NM23 family member 5)
- CHRNA2 (cholinergic receptor nicotinic alpha 2 subunit)
- TUBA4A (tubulin alpha 4a)
- DRC9 (dynein regulatory complex subunit 9)
- ZNF329 (zinc finger protein 329)
- CATSPERZ (catsper channel auxiliary subunit zeta)
- ZNF446 (zinc finger protein 446)
- ZNF639 (zinc finger protein 639)
- MAST3 (microtubule associated serine/threonine kinase 3)
- DENND5B (DENN domain containing 5B)
- SLC16A4 (solute carrier family 16 member 4)
- PMCHL1 (pro-melanin concentrating hormone like 1 (pseudogene))
- FAM186A (family with sequence similarity 186 member A)
- DOK5 (docking protein 5)
- QPCT (glutaminyl-peptide cyclotransferase)
- PRRG2 (proline rich and Gla domain 2)
- DNAH17 (dynein axonemal heavy chain 17)
- TBKBP1 (TBK1 binding protein 1)
- LAMP3 (lysosome associated membrane protein 3)
- CACNA2D2 (calcium voltage-gated channel auxiliary subunit alpha2delta 2)
- ARID3B (AT-rich interaction domain 3B)
- ONECUT2 (one cut homeobox 2)
- GJA8 (gap junction protein alpha 8)
- TMEM8B (transmembrane protein 8B)
- DEAF1 (DEAF1 transcription factor)
- FKBP10 (FKBP prolyl isomerase 10)
- ARHGEF6 (Rac/Cdc42 guanine nucleotide exchange factor 6)
- PLCD1 (phospholipase C delta 1)
- VIPR1 (vasoactive intestinal peptide receptor 1)
- RHOBTB2 (Rho related BTB domain containing 2)
- CDK18 (cyclin dependent kinase 18)

Gene list: propranolol-3396
